Organism: Homo sapiens
Source: Harmonizome dataset Tahoe Therapeutics Tahoe 100M Perturbation Atlas
Set type: drug perturbation
Association: gene-drug perturbation associations by differential expression of gene following drug perturbation
Measurement: gene expression by RNA-seq

Increased expression (100):
VEGFA, CD44, SMAD3, MYH9, SERPINE1, CXCL8, FNDC3B, MYO10, HAS2, FTH1, ST3GAL1, HSP90AA1, CSF1, ITGA5, FLNA, HIVEP2, TAPBP, NAV2, MTSS1, FAT1, LAMA5, TRIO, PLOD2, ECE1, TNIP1,
SHB, MSN, SLC39A14, ARRDC3, RUNX1, NOTCH2, WWTR1, AXL, SEPTIN9, MT1X, YWHAQ, LENG8, EGFR, EEF1A1, JAG1, NAV1, CYB5R3, ADAM12, KLF7, BRD2, AGFG1, IRAK2, PLEC, COL7A1, AGRN,
HSPA8, ICAM1, SPRED2, KIAA1217, SLC20A1, BMP1, ADAM17, BHLHE40, BCL9L, PRRC2A, TNS1, STAT1, HSPG2, SPSB1, PIK3R3, TNFRSF10B, ADAM19, UGCG, LGALS3BP, CTNNB1, DPYSL3, TTYH3, WWOX, FOSL2, GNA12,
PLXNA1, PRPF8, EPAS1, APLP2, LOC112694756, DAB2, ZFP36, HEG1, PHC2, TMEM259, ARID1A, ANGPTL4, GAPDH, ALCAM, GFPT2, TNFAIP3, COL5A3, TIMP2, PPP1R18, POLR2A, MAN2A1, ITGAV, PSME4, NFKBIZ, ABTB2

Decreased expression (100):
- IGFBP3 (insulin like growth factor binding protein 3)
- VIM (vimentin)
- TIMP3 (TIMP metallopeptidase inhibitor 3)
- HSPA5 (heat shock protein family A (Hsp70) member 5)
- HSP90B1 (heat shock protein 90 beta family member 1)
- PSD3 (pleckstrin and Sec7 domain containing 3)
- FBN1 (fibrillin 1)
- COL1A1 (collagen type I alpha 1 chain)
- FN1 (fibronectin 1)
- TMSB10 (thymosin beta 10)
- ADAMTS6 (ADAM metallopeptidase with thrombospondin type 1 motif 6)
- GBE1 (1,4-alpha-glucan branching enzyme 1)
- CANX (calnexin)
- COL1A2 (collagen type I alpha 2 chain)
- COL6A3 (collagen type VI alpha 3 chain)
- TPM4 (tropomyosin 4)
- CDH13 (cadherin 13)
- DPYD (dihydropyrimidine dehydrogenase)
- NDRG1 (N-myc downstream regulated 1)
- PABPC1 (poly(A) binding protein cytoplasmic 1)
- SPARC (secreted protein acidic and cysteine rich)
- NKAIN3 (sodium/potassium transporting ATPase interacting 3)
- ASPH (aspartate beta-hydroxylase)
- HMGA2 (high mobility group AT-hook 2)
- PTMA (prothymosin alpha)
- ZBTB20 (zinc finger and BTB domain containing 20)
- LMAN1 (lectin, mannose binding 1)
- FTL (ferritin light chain)
- TRPS1 (transcriptional repressor GATA binding 1)
- ENO1 (enolase 1)
- AHNAK (AHNAK nucleoprotein)
- VCAN (versican)
- DST (dystonin)
- LOX (lysyl oxidase)
- GOLGA4 (golgin A4)
- RPS8 (ribosomal protein S8)
- RRBP1 (ribosome binding protein 1)
- KCNMA1 (potassium calcium-activated channel subfamily M alpha 1)
- TMEM158 (transmembrane protein 158)
- TMSB4X (thymosin beta 4 X-linked)
- CAVIN1 (caveolae associated protein 1)
- CALD1 (caldesmon 1)
- CALR (calreticulin)
- GARS1 (glycyl-tRNA synthetase 1)
- RAB2A (RAB2A, member RAS oncogene family)
- SPOCK1 (SPARC (osteonectin), cwcv and kazal like domains proteoglycan 1)
- MAP4 (microtubule associated protein 4)
- EIF1 (eukaryotic translation initiation factor 1)
- TTC3 (tetratricopeptide repeat domain 3)
- GOLGB1 (golgin B1)
- P4HA2 (prolyl 4-hydroxylase subunit alpha 2)
- SERPINE2 (serpin family E member 2)
- PGK1 (phosphoglycerate kinase 1)
- CALU (calumenin)
- LIMS1 (LIM zinc finger domain containing 1)
- SEMA5A (semaphorin 5A)
- S100A6 (S100 calcium binding protein A6)
- EXT1 (exostosin glycosyltransferase 1)
- IQGAP1 (IQ motif containing GTPase activating protein 1)
- SBF2 (SET binding factor 2)
- HYCC1 (hyccin PI4KA lipid kinase complex subunit 1)
- TFPI (tissue factor pathway inhibitor)
- ACTG1 (actin gamma 1)
- B2M (beta-2-microglobulin)
- PRELID2 (PRELI domain containing 2)
- RPS6 (ribosomal protein S6)
- TM4SF1 (transmembrane 4 L six family member 1)
- PDE4D (phosphodiesterase 4D)
- HMCN1 (hemicentin 1)
- ARFGAP3 (ARF GTPase activating protein 3)
- BNIP3L (BCL2 interacting protein 3 like)
- SUPT3H (SPT3 homolog, SAGA and STAGA complex component)
- LPP (LIM domain containing preferred translocation partner in lipoma)
- LGALS1 (galectin 1)
- UBR5 (ubiquitin protein ligase E3 component n-recognin 5)
- MTDH (metadherin)
- TMEM263 (transmembrane protein 263)
- CAMTA1 (calmodulin binding transcription activator 1)
- SPDYA (speedy/RINGO cell cycle regulator family member A)
- GNB1 (G protein subunit beta 1)
- SLC38A2 (solute carrier family 38 member 2)
- WSB1 (WD repeat and SOCS box containing 1)
- RPL11 (ribosomal protein L11)
- RPL23 (ribosomal protein L23)
- MBNL1 (muscleblind like splicing regulator 1)
- RAD21 (RAD21 cohesin complex component)
- COPB2 (coat protein complex I subunit beta 2)
- KCTD9 (potassium channel tetramerization domain containing 9)
- PDLIM5 (PDZ and LIM domain 5)
- ERO1A (endoplasmic reticulum oxidoreductase 1 alpha)
- NALF1 (NALCN channel auxiliary factor 1)
- KMT2C (lysine methyltransferase 2C)
- YWHAZ (tyrosine 3-monooxygenase/tryptophan 5-monooxygenase activation protein zeta)
- COPB1 (coat protein complex I subunit beta 1)
- SPAG9 (sperm associated antigen 9)
- RPS3 (ribosomal protein S3)
- OXR1 (oxidation resistance 1)
- ANXA2 (annexin A2)
- RBMS3 (RNA binding motif single stranded interacting protein 3)
- SEC31A (SEC31 homolog A, COPII component)

Set: Bisoprolol (hemifumarate)_HS-578T
Bisoprolol (hemifumarate) perturbation in HS-578T cell line (Tahoe Therapeutics)
